PPCDC
Homo sapiens, Harmonizome dataset LINCS L1000 CMAP CRISPR Knockout Consensus Signatures

phosphopantothenoylcysteine decarboxylase. Biosynthesis of coenzyme A (CoA) from pantothenic acid (vitamin B5) is an essential universal pathway in prokaryotes and eukaryotes. PPCDC (EC 4.1.1.36), one of the last enzymes in this pathway, converts phosphopantothenoylcysteine to 4-prime-phosphopantetheine (Daugherty et al., 2002 [PubMed 11923312]).[supplied by OMIM, Mar 2008] (NCBI Entrez Gene Database, 60490)

Link: https://ncbi.nlm.nih.gov/gene/60490
Set type: gene perturbation
Association: gene-gene associations by differential expression of gene A following perturbation of gene B
Measurement: gene expression by L1000 assay

Increased expression (250):
DLK1, KRT19, CHMP4A, HSPA1A, PCP4, TSPO, NEFH, PRUNE2, VCAM1, DHDDS, EIF5A, HS2ST1, HBZ, GNG11, KRAS, LYZ, FTH1, AGRN, MAP7, BHLHE41, AKR7A2, NBL1, BEX1, PDLIM4, TMEM158,
TFPI2, QPCT, CYBA, DGKZ, CD320, SPON2, KRT7, RPS4Y1, IGFBP5, PROM1, DCT, SLC38A1, CITED2, GRB7, WSB1, IFI6, NPTX2, CD38, DHRS2, SDF4, TIMM17B, RNF128, HEPH, MDK, PLXNB2,
DNAJC12, CPM, SCG5, ATF3, RTN2, CLDN4, GPNMB, KCNK3, PRDX4, CXCL9, RAP2A, H1-2, PAK1IP1, SLC75A1, MT1M, ZBTB16, MYBPC1, AMIGO2, SKIC2, CLU, FBXW12, GGA1, CDC34, TSPYL5, LIN28A,
NPY, ZNF544, BRD4, ITPR3, ADIRF, LYPLA2, GMPR, ZSCAN18, BCL2L1, ATG4B, PIR, AZGP1, ANXA4, LTBP2, KIAA0930, NARF, ZNF160, NNMT, MINK1, BIRC2, F3, TCEAL9, SCAND1, LOC283683, ISYNA1,
GLDC, EML3, NCAM1, HMG20B, TGFB1, ZNF91, MARCKSL1, KAZN, ABCA2, DKFZP586I1420, MMP9, CDC20, PYGB, ADGRG2, PRKAR2B, CRYAB, PLD3, SLC30A1, CDKN2C, BMP2, AFP, ZNF593, NID2, COL8A2, PTPRD,
BIK, PGAP3, TMOD1, CLGN, PLA2G7, PTP4A2, PDGFRL, CHKB, TMEM106B, PRKCI, PRKCB, PAEP, PSMD2, ENPP1, FUCA1, GALC, RNF19B, FOSB, SAT1, AGPAT5, CACNA1A, ACOT9, TSPAN15, MT1F, CCL4,
SNCA, TLE2, SMS, TXNDC9, NPM3, ACADVL, SELENOW, H2AX, ATP6V0A1, NPTXR, DRAP1, PDE8B, PON2, PSMB10, AHSG, KRT8, CCND3, APOD, CD300A, JUP, HAUS2, HLA-C, TSPAN4, S100P, ABHD17A,
PPP1R3C, INTS1, CBX7, MEN1, CLCN7, GTPBP1, MT1H, FST, ICAM2, PRKCSH, ABCC4, AHR, AKR7A3, SNRNP70, MT1X, PCNA, ADAT1, STK25, RAMP1, KCNJ16, GOLGA8A, BBLN, BLTP2, CDC45, EREG,
SLC26A3, OLFM4, SDC3, CA11, GPSM2, NENF, MAPKAPK5, NRIP3, CLDN3, TST, APOB, IGFBP1, TNFRSF14, DVL1, ACSM3, ATP13A2, SORBS1, PIN1, SLCO4A1, OGFOD3, ALOX15B, ATP6AP2, VASP, TXNIP, HHEX,
LY6E, C1QB, DYNC1LI2, ADAMDEC1, ZNF432, MICALL2, SLC7A5, H2BC12, DES, IFT20, PGLS, UROD, DPM3, PKD1, MT3, PIP5K1C, DHRS11, TNS3, TXLNA, PPT1, HSD17B2, CD7, C2CD5, MAP2K2, ZBTB18

Decreased expression (250):
AQP3, GNAS, PAK1, NFATC3, S100A2, XIC, CLEC2B, OXA1L, ACTA2, SPRR1B, ABHD4, CLNS1A, MYO1B, NELL1, KRT6A, ATAD2, GSTA1, MECOM, RGCC, TACSTD2, ADH1B, CDK5R1, MTARC2, CRYBG1, SCGB1A1,
MSX1, IFI16, KRT5, CA12, FBLN5, SCGB2A1, CEACAM1, CLDND1, TLR4, KCTD12, GSTA4, SLPI, ADAM19, SERPINB3, NELL2, ASAP1, CARMIL1, CANX, LEF1, TAGLN, CEACAM6, SCGB1D2, ECI2, SERTAD2, RFTN1,
ANXA6, TMEM204, AUTS2, RSF1, FGFBP1, MYH10, PRAME, EFEMP1, LRRN3, TNFSF10, SRP72, LPXN, SERPINA3, CSTA, MPO, IDH1, DNMBP, ADM, ALDH1A3, MAP2K6, FKBP11, ODAM, IGFBP2, PBX3, RGS4,
GPRC5A, CLIC5, USP34, NR2F2, CYP1A1, EDN3, LTF, ECPAS, FABP4, CD93, CMAHP, GGH, SOBP, PTBP3, SPRR1A, ADCY7, SERPINB4, SPRR2B, NARS2, VCAN, PI3, ASPN, MRPL36, CLCA2, NOD2,
SORL1, PRKCA, DIPK1A, UBE2H, FGF9, KRT1, BEX3, S100A10, ANKS1B, GATM, DCTN4, TSPAN1, HACD3, SOX11, USP7, SYNE3, CFI, BPTF, ALDH6A1, GRHPR, CH25H, SLC47A1, HOXC6, CD36, DAD1,
DPYD, C7, UXT, KRCC1, SCGB2A2, DENND1B, FBP1, SERPINB8, ACLY, IKBKE, THBS2, ABLIM1, HSP90B1, KRT14, LIMA1, ANG, CD14, SLC7A6, PODXL, UVRAG, CHD9, GASK1B, KIF14, CRABP2, TDP1,
ADPRM, AHCYL2, TBX2, RIPOR2, AKR1B10, ASNSD1, LRRC32, CENPE, UMOD, DKK1, PTPN7, ZNF107, CALML3, SLC6A15, ZEB1, SLC2A5, GNA13, KRT17, PALLD, CD302, RPL14, WDR26, TRAK1, KCNJ15, SGCB,
ALOX5AP, MNAT1, DMXL2, GOLM1, NPHS2, MAP3K2, ADH1C, RHOA, EXOC5, IFITM3, SPRR3, TCF12, UPB1, TXN, FMO2, AUH, GAB2, ELANE, FZD2, CTNNA1, BCAT1, TJP2, LCP1, TKTL1, CD1D,
PDZD2, KIFAP3, MOXD1, TCN1, SLC2A10, ABCA6, C1orf56, GPR171, EMCN, ALG8, NEDD9, IFITM2, CES1, BMP7, CCL14, COPA, EMX2, CHPT1, ENPP2, EML4, CD99, SHANK2, FCHSD2, CLIP1, CD1A,
PCLAF, RREB1, UBR5, CFAP20, TFDP1, CD27, CEL, AOX1, COL3A1, GIMAP5, ZC3HAV1, UBE2E3, GPI, MEF2A, ALOX15, ITPRID2, CYP4B1, GALNT6, IL6ST, ARHGEF3, DPYS, PIP5K1A, CNTRL, SAMHD1, IL16
